Organism: Homo sapiens
Source: Harmonizome dataset Carcinogenome Chemical Perturbation Carcinogenicity Signatures
Set type: small molecule perturbation
Association: gene-small molecule perturbation associations by differential expression of gene following small molecule perturbation
Measurement: gene expression by L1000 assay

Increased expression (25):
LCN2 INPP4B NUDT9 IKBKE MYLK SNAP25 MNAT1 ABCC5 MSRA GSTZ1 CYCS DCUN1D4 SRC HLA-DRA CEP57 SSBP2 GPATCH8 SLC38A6 MCM3 GPER1 MYOZ1 BMP4 RPS6KA1 RBBP5 VGLL4

Decreased expression (22):
- IARS2 (isoleucyl-tRNA synthetase 2, mitochondrial)
- CCNB2 (cyclin B2)
- ITFG1 (integrin alpha FG-GAP repeat containing 1)
- PCNA (proliferating cell nuclear antigen)
- KDM3A (lysine demethylase 3A)
- CNDP2 (carnosine dipeptidase 2)
- ZMIZ1 (zinc finger MIZ-type containing 1)
- HMG20B (high mobility group 20B)
- MAPK13 (mitogen-activated protein kinase 13)
- MTFR1 (mitochondrial fission regulator 1)
- ACAA1 (acetyl-CoA acyltransferase 1)
- TARBP1 (tRNA guanosine 2 -O-methyltransferase TARBP1)
- GNAS (GNAS complex locus)
- ACLY (ATP citrate lyase)
- ADAR (adenosine deaminase RNA specific)
- HAS2 (hyaluronan synthase 2)
- CAB39 (calcium binding protein 39)
- HPCAL1 (hippocalcin like 1)
- YTHDF1 (YTH N6-methyladenosine RNA binding protein F1)
- ASAH1 (N-acylsphingosine amidohydrolase 1)
- CAMK4 (calcium/calmodulin dependent protein kinase IV)
- ITGB1BP1 (integrin subunit beta 1 binding protein 1)

Gene set: CRCGN011_HEPG2_24H:L10
4,4'-thiodianiline 5.0 um perturbation at 24 h in HEPG2 (Carcinogenome)
